# LJP005 HS578T 3H-radicicol-0.12

Organism: Homo sapiens
Source: Enrichr library LINCS L1000 Chem Pert
Set type: genes differentially expressed after treatment with a drug or compound
Resource: https://clue.io/

Up-regulated or higher (32):
TACC2, JUNB, HSPE1, HSPA6, RGS2, CHORDC1, DDIT4, LIMK2, DNAJB1, PPM1H, HSPH1, TACSTD2, HMOX1, APOE, ASCL1, MAP3K5, MSMB, HSPD1, BAG3, HSP90AA1, DCN, CDK19, HSPA8, JMJD6, RHOB,
CACYBP, COQ8A, PHKA1, STAT3, DNAJB2, SPR, ACSL1

Down-regulated or lower (33):
- RAMP1 (receptor activity modifying protein 1)
- OLFM1 (olfactomedin 1)
- SERPINE2 (serpin family E member 2)
- LGR5 (leucine rich repeat containing G protein-coupled receptor 5)
- CDH11 (cadherin 11)
- HDAC9 (histone deacetylase 9)
- ST6GAL1 (ST6 beta-galactoside alpha-2,6-sialyltransferase 1)
- SPP1 (secreted phosphoprotein 1)
- WASF1 (WASP family member 1)
- CYP26B1 (cytochrome P450 family 26 subfamily B member 1)
- KIF5C (kinesin family member 5C)
- FAR2 (fatty acyl-CoA reductase 2)
- ARHGDIB (Rho GDP dissociation inhibitor beta)
- CAV1 (caveolin 1)
- TMSB15A (thymosin beta 15A)
- IER3 (immediate early response 3)
- MGP (matrix Gla protein)
- CREB1 (cAMP responsive element binding protein 1)
- FZD7 (frizzled class receptor 7)
- OXA1L (OXA1L mitochondrial inner membrane insertase)
- PLAT (plasminogen activator, tissue type)
- RRAS2 (RAS related 2)
- CD99 (CD99 molecule (Xg blood group))
- CAMK2N1 (calcium/calmodulin dependent protein kinase II inhibitor 1)
- NPY1R (neuropeptide Y receptor Y1)
- FST (follistatin)
- SCD5 (stearoyl-CoA desaturase 5)
- MAB21L2 (mab-21 like 2)
- FEZ2 (fasciculation and elongation protein zeta 2)
- POSTN (periostin)
- RGS5 (regulator of G protein signaling 5)
- CCND2 (cyclin D2)
- LAMA3 (laminin subunit alpha 3)
